Tetracycline (hydrochloride)_HepG2/C3A
Homo sapiens, Harmonizome dataset Tahoe Therapeutics Tahoe 100M Perturbation Atlas

Tetracycline (hydrochloride) perturbation in HepG2/C3A cell line (Tahoe Therapeutics)

Set type: drug perturbation
Association: gene-drug perturbation associations by differential expression of gene following drug perturbation
Measurement: gene expression by RNA-seq

Increased expression (100):
SERPINA1 IGF2 MT2A TF RPS12 AHSG ERRFI1 FTL APOA1 DDIT4 RPL11 RPS3 PLIN2 CPE RPLP0 RPL37A ROBO1 TPT1 CP BNIP3 RPL17-C18orf32 RPS6 TIMP1 RPS17 RPS8
SEC62 ISG15 RPS7 HP1BP3 ATP1A4 RPL31 RPL21 RNASEH2A HSP90AA1 NFAT5 RPL12 RPS6KA3 RPLP2 RPL27A RPL26 RPL27 RPS2 RPS16 PTBP3 APOC1 APOH CXXC5 PHYHIPL RPL36 PLOD2
PTPRM DTNA SETD5 TOP2A FTH1 IFITM3 PTTG1IP RPL35 MXI1 SERF2 SRSF11 SLC11A2 RPL13A TPI1 PLA2G2A IFI6 RPS27 PDIA3 BPIFB2 ID2 MAP4K3 KIF5B CAVIN1 CSTB S100A9
FHIP1A BHLHE40 KPNB1 RPL37 RPL9 TMEM45B RPL7 RAPGEF1 MKI67 VPS54 ARL6IP1 PRAG1 APOA2 VIM APOC2 HMGA1 RDX IFITM2 CCNL1 ESYT2 IRF2BP2 RPLP1 FAM13A WDFY2 SLC7A2

Decreased expression (100):
UBC, ITGA2, GAPDH, APOB, SERPINE1, HSP90AB1, SVIL, RPS27A, FN1, EEF2, AKAP12, TM4SF1, CTNNA1, SLC38A2, SDC4, SAMD4A, RERE, ENO1, NKD1, AHNAK, PABPC1, LOC112694756, HSPA5, SMAD3, DSCAM,
KRT8, SOD2, JUN, MYH9, ANKRD11, ASPH, ITGB1, RRBP1, PCBP2, VMP1, FAM107B, UBASH3B, MACF1, NPM1, FOXP1, IGF1R, APLP2, ITGAV, FAT1, MCL1, MAP4K4, EIF4A1, FLNB, GLG1, HSP90B1,
BCL2L1, RPL23, LRMDA, EPAS1, ANKRD1, CANX, ABTB3, DIAPH1, SMURF2, MARCKS, CPEB4, FBF1, CRLS1, PLCB1, GPAM, MRTFA, ANO6, HNRNPA1, GPC3, TBC1D22A, BMPR2, ABCA5, SERPINA3, NAP1L1, EIF4A2,
TXNRD1, SPTBN1, ARHGEF18, SKI, DOCK5, GSK3B, TRIO, DNAJC5, DNAH17, TRIP12, AGAP1, PDGFB, ATP1B1, TRMT11, KDM3A, HSPA9, PPARD, ZNF638, EEF1A1, DDX5, ZEB1, CALR, ELL2, MYL6, USP34
